LJP006 HME1 3H-QL-XII-47-3.33
Homo sapiens, Enrichr library LINCS L1000 Chem Pert

Set type: genes differentially expressed after treatment with a drug or compound
Resource: https://clue.io/

Up-regulated or higher (135):
ADAMTS1, ADRB2, ANXA1, AREG, ARID5B, ATF3, BCL6, BHLHE40, BTG1, BTG2, CBLB, CCL4, CCN2, CCNL1, CD24, CD55, CD69, CDKN1A, CDKN1C, CHIC2, CITED2, CLDN3, CLDN4, CRYAB, CXCL8,
DDIT3, DDX10, DEPP1, DNAJB1, DNAJB2, DST, DUSP1, DUSP2, DUSP5, DUSP6, EDN1, EFNA1, EFNB2, EGFR, EGR1, EGR2, EGR3, ELF3, ELL2, FOS, FOSB, FOSL1, FOSL2, FOXO3, GADD45A,
GADD45B, GDF15, GEM, H1-2, H2AC6, H2BC12, H2BC12L, H2BC21, H2BC5, H2BC8, HBEGF, HCAR3, HES1, HMOX1, ICAM1, IER2, IER3, IER5, IFRD1, IL1A, IL1B, IL6, INSIG1, IRF1, IRS2,
ISLR, JUN, JUNB, JUND, KLF10, KLF2, KLF4, KLF6, KRT14, KRT17, LIF, MAFF, MAP3K8, MARCHF6, MCL1, NEAT1, NEDD9, NFIL3, NFKBIA, NR3C1, NR4A1, NR4A2, NR4A3, PER1, PLAT,
PLAU, PLAUR, PMAIP1, PPP1R10, PPP1R15A, PTGS2, RGCC, RGS1, RGS2, RHOB, RHOH, SDC4, SERTAD2, SIK1, SLC2A3, SNAPC1, SOCS3, SOX9, STX1A, TBX3, TGIF1, TICAM1, TIPARP, TM4SF1, TNF,
TNFAIP3, TOP1, TSC22D1, TSC22D2, TSC22D3, TUFT1, VTCN1, ZC3H12A, ZFP36, ZNF274

Down-regulated or lower (42):
- GAD1 (glutamate decarboxylase 1)
- SLC39A8 (solute carrier family 39 member 8)
- CDK2AP1 (cyclin dependent kinase 2 associated protein 1)
- FAM171A1 (family with sequence similarity 171 member A1)
- TLCD3A (TLC domain containing 3A)
- NXN (nucleoredoxin)
- PON2 (paraoxonase 2)
- NPTX2 (neuronal pentraxin 2)
- TGFBR2 (transforming growth factor beta receptor 2)
- RAB4A (RAB4A, member RAS oncogene family)
- LRP8 (LDL receptor related protein 8)
- QPCT (glutaminyl-peptide cyclotransferase)
- MARCKS (myristoylated alanine rich protein kinase C substrate)
- GNAL (G protein subunit alpha L)
- PCP4 (Purkinje cell protein 4)
- DPYSL2 (dihydropyrimidinase like 2)
- RPS11 (ribosomal protein S11)
- SLC11A2 (solute carrier family 11 member 2)
- HMGA2 (high mobility group AT-hook 2)
- CYFIP2 (cytoplasmic FMR1 interacting protein 2)
- CEACAM1 (CEA cell adhesion molecule 1)
- CBR3 (carbonyl reductase 3)
- OLFM4 (olfactomedin 4)
- GPRC5B (G protein-coupled receptor class C group 5 member B)
- SNN (stannin)
- BCHE (butyrylcholinesterase)
- FKBP1B (FKBP prolyl isomerase 1B)
- WSB2 (WD repeat and SOCS box containing 2)
- ARL6IP5 (ARF like GTPase 6 interacting protein 5)
- EIF1AY (eukaryotic translation initiation factor 1A Y-linked)
- NSG1 (neuronal vesicle trafficking associated 1)
- CRIP1 (cysteine rich protein 1)
- GREM1 (gremlin 1, DAN family BMP antagonist)
- EIF4B (eukaryotic translation initiation factor 4B)
- CNN3 (calponin 3)
- CA12 (carbonic anhydrase 12)
- ASAP2 (ArfGAP with SH3 domain, ankyrin repeat and PH domain 2)
- NETO2 (neuropilin and tolloid like 2)
- SIRPA (signal regulatory protein alpha)
- PIR (pirin)
- SCNN1A (sodium channel epithelial 1 subunit alpha)
- CCNF (cyclin F)
